Cytotrophoblasts Constitutively 5Sa Co-Activator GSE143858 1
Homo sapiens, Enrichr library RNAseq Automatic GEO Signatures Human

Study: GSE143858
Set type: genes differentially expressed between conditions of a GEO RNA-seq study

Up-regulated or higher (250):
ABTB2 ACOX3 ADCY5 ADGRL3 ALDH3B2 AMDHD2 AMIGO2 ANKFN1 ANO1 AP5B1 APOBEC3G APOL6 AQP3 ARHGAP24 ARRDC3 ATP6V0D1 B3GNT7 BACE2 BATF2 BHLHE40 BMPR2 BST2 C6orf62 CA2 CALHM2
CARD14 CCDC69 CD63 CD68 CDK19 CDKN1C CDRT4 CDYL CFB CGB3 CHI3L2 CHRM5 CILK1 CIMAP1B CLDN10 CLEC7A CLMB CNP CORO1B CPM CPZ CTD-2311M21.2 CYSLTR2 DDIT4 DDX60L
DHX58 DOP1B DPEP2 DRC8 ECE1 EFS EGLN2 EHD3 EIF2AK2 ELMO1 ENG EPSTI1 ERBB2 ERCC5 EVA1B FAM131A FAM135A FAM13A FAM156A FAM156B FAM43A FANCE FBXO6 FGD5P1 FOXO6
GALT GBP4 GBP5 GDPD1 GLDN GOLGA5 GPC3 GPR78 GPT2 GRAMD1A GRAMD1C GSDMD GSE1 H1-0 H2AC19 H2BC12 HCAR2 HERC5 HLA-E HSH2D HSPB1 IFI27 IFI30 IFI35 IFI6
IFIH1 IFIT1 IFIT5 IFITM1 IFITM3 IL1R1 IL20RA IMPA2 IRF2BPL IRF7 ISG15 ISG20 ITGA5 KCNK3 KIF21A KLHDC7B KRT16P6 LAP3 LBH LEP LGALS3BP LHFPL2 MAP3K9 MBD6 MED25
MOB3A MOV10 MTMR4 MVP MX2 MXRA8 N4BP3 NAPA NAV1 NBPF13P NCCRP1 NEBL NFIL3 NOS2 NOS3 NT5C3A NUCB2 OAS1 OAS2 OAS3 OASL ORAI1 PAK4 PARP14 PCED1B
PCGF3 PCMTD1 PDIA5 PGAP3 PHF11 PHKG2 PIK3CB PIP5KL1 PITPNM1 PLAAT5 PLIN2 PLSCR1 PPARD PRKD2 PSME1 QSOX1 RAB15 RABGAP1L RAI14 RALB RAPGEF1 RBBP8NL RBM43 RCOR2 RGL2
RHOU RIGI RNASEH2C RNF213 RP11-566K11.2 RSAD2 RTN2 RTP4 SAMD9 SAMD9L SAMHD1 SDC3 SEMA5B SEPTIN3 SEPTIN6 SERPINB9 SH2B2 SH3BP5 SIDT2 SKIL SLC12A8 SLC15A3 SLC16A3 SLC2A1 SLC38A9
SLC39A8 SLC43A2 SLC49A3 SLC68A1 SLC6A2 SLC6A8 SNRNP35 SOWAHD SP100 SP110 STARD10 STAT1 STAT2 STRA6 SVEP1 SYDE1 SYNPO TCF25 TFPI TGFB1 TLE5 TMCO4 TMEM140 TMEM54 TMEM62
TNFAIP2 TOM1L2 TPRXL TRANK1 TREX1 TRIM14 TRIM21 TRIM22 TRIM38 TRIM71 TSC22D4 TYMP UBE2L6 ULK1 USF1 USP18 VAV3 WFS1 XAF1 XRN1 ZCCHC2 ZDHHC1 ZMYND8 ZNF114 ZSWIM8

Down-regulated or lower (250):
A4GALT, AARSD1, ABL2, AC025335.1, ADSL, AKAP12, AKAP6, ALS2, ANKH, ANLN, ARHGAP22, ARHGAP28, ARHGAP29, ARHGAP5, ARHGEF17, ASPNAT, ATP5MG, ATP7B, B3GALNT1, BDNF, BICRAL, BIRC5, BLOC1S2, BRCA2, BUB1B,
C1orf198, C5orf63, C6orf132, CADM1, CASP3, CAVIN1, CBX1, CCDC126, CCDC170, CCDC51, CCN1, CCNA1, CDK6, CENPI, CFL2, CHST14, CHST15, CKAP5, CNIH1, CTAGE1, CTD-3162L10.5, CXADR, CXCR5, DENND2C, DEPDC1,
DLC1, DMAC1, EDAR, EDN1, EFNA5, EIF2AK4, ENAH, EPHA2, EPHA4, EPHB1, FAM169A, FAT1, FAT3, FCGBP, FRMPD3, FXR1, FXR2, FZD6, GALNT3, GBX2, GH1, GJA1, GJA5, GNAZ, GNG10,
GNPNAT1, GPC5, GPR27, GPR63, GTF2A2, GTSE1, GYG1, GYS1, HIVEP2, HJURP, HSBP1L1, HSD17B6, HSF2, IMPA1, JADE1, JAG1, KIAA1958, KIF23, KLHDC4, KLHL23, KMT2A, KRTAP2-3, L1TD1, LCA5, LCTL,
LHFPL6, LHX4, MAB21L4, MALSU1, MAP1LC3C, MAP2K1, MAPK8, MARK1, MARVELD3, MATCAP2, MBIP, MBNL1, MDC1, MET, MIEF2, MOCS1, MRPS9, MTMR9, MTX3, MYBL1, MYL11, NAA20, NAP1L1, NEMP1, NETO2,
NF2, NGF, NLRP3, NPPB, NRG4, NSD2, NUDCD1, ODC1, OLA1, OSBPL1A, OSBPL3, OXCT1, PABPC1P4, PALS2, PARP1, PARVA, PBK, PCDHGC3, PCNX4, PCSK5, PDRG1, PDZD8, PHF10, PHLPP2, PLK1,
PLXNA1, POLH, PPHLN1, PRAG1, PRPS1, PRSS22, PTTG1, RAB30, RHPN2, RIC1, RNF41, RP11-174O3.3, RP11-597A11.4, RRAS2, RUMY2, S100A10, SAMD4A, SCHIP1, SCML2, SEC14L5, SEMA6D, SEPTIN7, SERPINB7, SLAIN1, SLC13A3,
SLC15A2, SLC16A1, SLC25A25, SLC27A2, SLC28A3, SLC35B4, SLC35D1, SLC35G1, SMURF2, SPTLC2, STK17A, STMN1, STYK1, SVIP, SYT16, TCEAL7, TDRD12, TEAD4, TLCD4, TMEM106C, TMEM130, TMEM168, TMTC2, TNFRSF10B, TNFRSF10D,
TNFRSF12A, TNRC6A, TPM1, TPRN, TRAF6, TRAP1, TROAP, TSN, TTC33, TVP23C-CDRT4, UBL3, UGCG, ULK2, UNC119B, VKORC1L1, VLDLR, WDCP, WDR62, WDR64, WNT9A, WTIP, XRCC4, YAP1, YBX3, YWHAH,
ZBED11, ZDHHC8BP, ZFP30, ZFP82, ZKSCAN8, ZMAT3, ZMYND11, ZNF286A, ZNF37A, ZNF431, ZNF443, ZNF542P, ZNF546, ZNF566, ZNF569, ZNF639, ZNF699, ZNF738, ZNF780B, ZNF781, ZNF788P, ZNF799, ZNRF3, ZWILCH, ZWINT
